Organism: Homo sapiens
Source: Harmonizome dataset Tahoe Therapeutics Tahoe 100M Perturbation Atlas
Set type: drug perturbation
Association: gene-drug perturbation associations by differential expression of gene following drug perturbation
Measurement: gene expression by RNA-seq

Increased expression (100):
- PTMA (prothymosin alpha)
- HSP90AB1 (heat shock protein 90 alpha family class B member 1)
- TMSB4X (thymosin beta 4 X-linked)
- MYH9 (myosin heavy chain 9)
- MT2A (metallothionein 2A)
- AHNAK (AHNAK nucleoprotein)
- HSP90AA1 (heat shock protein 90 alpha family class A member 1)
- NPM1 (nucleophosmin 1)
- B2M (beta-2-microglobulin)
- SET (SET nuclear proto-oncogene)
- TPT1 (tumor protein, translationally-controlled 1)
- HNRNPA2B1 (heterogeneous nuclear ribonucleoprotein A2/B1)
- APP (amyloid beta precursor protein)
- GBE1 (1,4-alpha-glucan branching enzyme 1)
- LAMB3 (laminin subunit beta 3)
- ENO1 (enolase 1)
- TOP2A (DNA topoisomerase II alpha)
- KRT7 (keratin 7)
- RPS8 (ribosomal protein S8)
- PPP1R15A (protein phosphatase 1 regulatory subunit 15A)
- RNF145 (ring finger protein 145)
- RPS27A (ribosomal protein S27a)
- HSP90B1 (heat shock protein 90 beta family member 1)
- RPL7A (ribosomal protein L7a)
- TPM3 (tropomyosin 3)
- MACF1 (microtubule actin crosslinking factor 1)
- MYL6 (myosin light chain 6)
- TNIP1 (TNFAIP3 interacting protein 1)
- ASPH (aspartate beta-hydroxylase)
- BHLHE40 (basic helix-loop-helix family member e40)
- HNRNPU (heterogeneous nuclear ribonucleoprotein U)
- ANP32B (acidic nuclear phosphoprotein 32 family member B)
- DNAJC5 (DnaJ heat shock protein family (Hsp40) member C5)
- RPS3 (ribosomal protein S3)
- CALR (calreticulin)
- ELF3 (E74 like ETS transcription factor 3)
- ERO1A (endoplasmic reticulum oxidoreductase 1 alpha)
- SDC4 (syndecan 4)
- FNDC3B (fibronectin type III domain containing 3B)
- NUCKS1 (nuclear casein kinase and cyclin dependent kinase substrate 1)
- ANKRD10 (ankyrin repeat domain 10)
- EEF1A1 (eukaryotic translation elongation factor 1 alpha 1)
- ANLN (anillin, actin binding protein)
- DDIT4 (DNA damage inducible transcript 4)
- UPP1 (uridine phosphorylase 1)
- RPL23 (ribosomal protein L23)
- ZNF292 (zinc finger protein 292)
- CSDE1 (cold shock domain containing E1)
- SRRM2 (serine/arginine repetitive matrix 2)
- YWHAE (tyrosine 3-monooxygenase/tryptophan 5-monooxygenase activation protein epsilon)
- MKI67 (marker of proliferation Ki-67)
- ACTR3 (actin related protein 3)
- WAC (WW domain containing adaptor with coiled-coil)
- ANXA1 (annexin A1)
- EIF3A (eukaryotic translation initiation factor 3 subunit A)
- OGA (O-GlcNAcase)
- UGCG (UDP-glucose ceramide glucosyltransferase)
- PTP4A2 (protein tyrosine phosphatase 4A2)
- INSIG2 (insulin induced gene 2)
- RPS12 (ribosomal protein S12)
- RPL4 (ribosomal protein L4)
- TRA2A (transformer 2 alpha homolog)
- KDM3A (lysine demethylase 3A)
- RPS6 (ribosomal protein S6)
- P4HA1 (prolyl 4-hydroxylase subunit alpha 1)
- ANXA2 (annexin A2)
- PGK1 (phosphoglycerate kinase 1)
- NCKAP1 (NCK associated protein 1)
- AXL (AXL receptor tyrosine kinase)
- ABCC3 (ATP binding cassette subfamily C member 3)
- HDGF (heparin binding growth factor)
- TNFAIP2 (TNF alpha induced protein 2)
- KRT18 (keratin 18)
- CALM2 (calmodulin 2)
- TBL1XR1 (TBL1X/Y related 1)
- HSPD1 (heat shock protein family D (Hsp60) member 1)
- HNRNPA1 (heterogeneous nuclear ribonucleoprotein A1)
- RPL3 (ribosomal protein L3)
- PPP2R2A (protein phosphatase 2 regulatory subunit Balpha)
- HSPA8 (heat shock protein family A (Hsp70) member 8)
- HELZ (helicase with zinc finger)
- RPL19 (ribosomal protein L19)
- HNRNPH1 (heterogeneous nuclear ribonucleoprotein H1)
- SYNCRIP (synaptotagmin binding cytoplasmic RNA interacting protein)
- UBE2E1 (ubiquitin conjugating enzyme E2 E1)
- FXR1 (FMR1 autosomal homolog 1)
- ADAM9 (ADAM metallopeptidase domain 9)
- FTL (ferritin light chain)
- RPL37A (ribosomal protein L37a)
- SMARCC1 (SWI/SNF related BAF chromatin remodeling complex subunit C1)
- SPTBN1 (spectrin beta, non-erythrocytic 1)
- LUC7L3 (LUC7 like 3 pre-mRNA splicing factor)
- PDIA6 (protein disulfide isomerase family A member 6)
- RHOA (ras homolog family member A)
- KMT2E (lysine methyltransferase 2E (inactive))
- RAD23B (RAD23 nucleotide excision repair protein B)
- RPL14 (ribosomal protein L14)
- ANP32A (acidic nuclear phosphoprotein 32 family member A)
- RPLP2 (ribosomal protein lateral stalk subunit P2)
- RPL7 (ribosomal protein L7)

Decreased expression (100):
- ZBTB20 (zinc finger and BTB domain containing 20)
- WWC1 (WW and C2 domain containing 1)
- EGR1 (early growth response 1)
- GAPDH (glyceraldehyde-3-phosphate dehydrogenase)
- MBD5 (methyl-CpG binding domain protein 5)
- LOC112694756 (uncharaterized LOC112694756)
- ZSWIM6 (zinc finger SWIM-type containing 6)
- ALCAM (activated leukocyte cell adhesion molecule)
- CCDC138 (coiled-coil domain containing 138)
- ZNF644 (zinc finger protein 644)
- BRIP1 (BRCA1 interacting DNA helicase 1)
- ARIH1 (ariadne RBR E3 ubiquitin protein ligase 1)
- FTH1 (ferritin heavy chain 1)
- ANKHD1 (ankyrin repeat and KH domain containing 1)
- TAS2R14 (taste 2 receptor member 14)
- NF1 (neurofibromin 1)
- CREB5 (cAMP responsive element binding protein 5)
- PCSK5 (proprotein convertase subtilisin/kexin type 5)
- GOLGB1 (golgin B1)
- MON2 (MON2 regulator of endosome-to-Golgi trafficking)
- IARS1 (isoleucyl-tRNA synthetase 1)
- HMGA1 (high mobility group AT-hook 1)
- TJP1 (tight junction protein 1)
- ATXN1 (ataxin 1)
- FNIP1 (folliculin interacting protein 1)
- NUFIP2 (nuclear FMR1 interacting protein 2)
- PPDPF (pancreatic progenitor cell differentiation and proliferation factor)
- ITGB8 (integrin subunit beta 8)
- JMJD1C (jumonji domain containing 1C)
- RANBP17 (RAN binding protein 17)
- AHI1 (Abelson helper integration site 1)
- SCAPER (S-phase cyclin A associated protein in the ER)
- GPHN (gephyrin)
- PATJ (PATJ crumbs cell polarity complex component)
- RPL35A (ribosomal protein L35a)
- BPTF (bromodomain PHD finger transcription factor)
- SCLT1 (sodium channel and clathrin linker 1)
- PTPRK (protein tyrosine phosphatase receptor type K)
- SCFD1 (sec1 family domain containing 1)
- RAB7A (RAB7A, member RAS oncogene family)
- ERBIN (erbb2 interacting protein)
- AGO3 (argonaute RISC catalytic component 3)
- NFX1 (nuclear transcription factor, X-box binding 1)
- BIRC6 (baculoviral IAP repeat containing 6)
- SCMH1 (Scm polycomb group protein homolog 1)
- AEBP2 (AE binding protein 2)
- N4BP2L2 (NEDD4 binding protein 2 like 2)
- INTS6 (integrator complex subunit 6)
- PKP4 (plakophilin 4)
- TOR1AIP2 (torsin 1A interacting protein 2)
- SIPA1L3 (signal induced proliferation associated 1 like 3)
- HMGA2 (high mobility group AT-hook 2)
- CCND1 (cyclin D1)
- AFF4 (ALF transcription elongation factor 4)
- ANKRD17 (ankyrin repeat domain 17)
- EXT1 (exostosin glycosyltransferase 1)
- SLC20A2 (solute carrier family 20 member 2)
- COMMD10 (COMM domain containing 10)
- GNB1 (G protein subunit beta 1)
- CDK13 (cyclin dependent kinase 13)
- RTN3 (reticulon 3)
- AKAP9 (A-kinase anchoring protein 9)
- DNAH14 (dynein axonemal heavy chain 14)
- PCNX4 (pecanex 4)
- ARF1 (ARF GTPase 1)
- TGFA (transforming growth factor alpha)
- BBS9 (Bardet-Biedl syndrome 9)
- LCORL (ligand dependent nuclear receptor corepressor like)
- RHEX (regulator of hemoglobinization and erythroid cell expansion)
- PHKB (phosphorylase kinase regulatory subunit beta)
- BICD1 (BICD cargo adaptor 1)
- TAOK1 (TAO kinase 1)
- ATF6 (activating transcription factor 6)
- TCF12 (transcription factor 12)
- MBNL1 (muscleblind like splicing regulator 1)
- ERCC6L2 (ERCC excision repair 6 like 2)
- TTC3 (tetratricopeptide repeat domain 3)
- APPBP2 (amyloid beta precursor protein binding protein 2)
- TNRC6C (trinucleotide repeat containing adaptor 6C)
- GOSR1 (golgi SNAP receptor complex member 1)
- RPRD1A (regulation of nuclear pre-mRNA domain containing 1A)
- CRK (CRK proto-oncogene, adaptor protein)
- KPNA4 (karyopherin subunit alpha 4)
- SEC22A (SEC22 homolog A, vesicle trafficking protein)
- BICC1 (BicC family RNA binding protein 1)
- NBEA (neurobeachin)
- TIMP2 (TIMP metallopeptidase inhibitor 2)
- VCL (vinculin)
- MYO1E (myosin IE)
- LRCH3 (leucine rich repeats and calponin homology domain containing 3)
- CCNH (cyclin H)
- TBC1D22A (TBC1 domain family member 22A)
- UBAP2 (ubiquitin associated protein 2)
- MAPK8 (mitogen-activated protein kinase 8)
- MMS22L (MMS22 like, DNA repair protein)
- VPS13B (vacuolar protein sorting 13 homolog B)
- REV3L (REV3 like, DNA directed polymerase zeta catalytic subunit)
- STAU2 (staufen double-stranded RNA binding protein 2)
- CSNK1A1 (casein kinase 1 alpha 1)
- DNAJC9 (DnaJ heat shock protein family (Hsp40) member C9)

Set: Rimonabant (Hydrochloride)_HEC-1-A
Rimonabant (Hydrochloride) perturbation in HEC-1-A cell line (Tahoe Therapeutics)
